Organism: Homo sapiens
Source: Harmonizome dataset LINCS L1000 CMAP Signatures of Differentially Expressed Genes for Small Molecules
Set type: small molecule perturbation
Association: gene-small molecule associations by differential expression of gene following small molecule perturbation
Measurement: gene expression by L1000 assay

Increased expression (61):
- 1060P11.3
- ADCY2 (adenylate cyclase 2)
- ADM (adrenomedullin)
- AEBP1 (AE binding protein 1)
- ARID5B (AT-rich interaction domain 5B)
- ATF3 (activating transcription factor 3)
- ATP5MG (ATP synthase membrane subunit g)
- BAG3 (BAG cochaperone 3)
- C1QA (complement C1q A chain)
- CALD1 (caldesmon 1)
- CD84 (CD84 molecule)
- CHI3L1 (chitinase 3 like 1)
- COL11A1 (collagen type XI alpha 1 chain)
- COL6A2 (collagen type VI alpha 2 chain)
- COMP (cartilage oligomeric matrix protein)
- DDIT3 (DNA damage inducible transcript 3)
- DNAJB1 (DnaJ heat shock protein family (Hsp40) member B1)
- DSP (desmoplakin)
- DUSP1 (dual specificity phosphatase 1)
- DUSP2 (dual specificity phosphatase 2)
- EGLN3 (egl-9 family hypoxia inducible factor 3)
- EGR1 (early growth response 1)
- FGL2 (fibrinogen like 2)
- FOS (Fos proto-oncogene, AP-1 transcription factor subunit)
- FTH1 (ferritin heavy chain 1)
- GAGE3
- GPNMB (glycoprotein nmb)
- H2BC8 (H2B clustered histone 8)
- HERPUD1 (homocysteine inducible ER protein with ubiquitin like domain 1)
- HLA-DQA1 (major histocompatibility complex, class II, DQ alpha 1)
- HLA-DQB1 (major histocompatibility complex, class II, DQ beta 1)
- HMOX1 (heme oxygenase 1)
- HSPA1A (heat shock protein family A (Hsp70) member 1A)
- HSPA2 (heat shock protein family A (Hsp70) member 2)
- HSPA6 (heat shock protein family A (Hsp70) member 6)
- HSPD1 (heat shock protein family D (Hsp60) member 1)
- HSPH1 (heat shock protein family H (Hsp110) member 1)
- IER5 (immediate early response 5)
- IFI27 (interferon alpha inducible protein 27)
- IL17RB (interleukin 17 receptor B)
- INSR (insulin receptor)
- ISG20 (interferon stimulated exonuclease gene 20)
- JUN (Jun proto-oncogene, AP-1 transcription factor subunit)
- KLHL24 (kelch like family member 24)
- LRRC15 (leucine rich repeat containing 15)
- MAP1LC3B (microtubule associated protein 1 light chain 3 beta)
- MFAP5 (microfibril associated protein 5)
- PLPP3 (phospholipid phosphatase 3)
- PPP1R15A (protein phosphatase 1 regulatory subunit 15A)
- RGCC (regulator of cell cycle)
- SELENOP (selenoprotein P)
- SERPING1 (serpin family G member 1)
- SERTAD2 (SERTA domain containing 2)
- SMAD1 (SMAD family member 1)
- SULF1 (sulfatase 1)
- TIMP3 (TIMP metallopeptidase inhibitor 3)
- TRDV3 (T cell receptor delta variable 3)
- VEGFA (vascular endothelial growth factor A)
- WT1 (WT1 transcription factor)
- XIST (X inactive specific transcript)
- ZNF91 (zinc finger protein 91)

Decreased expression (106):
- ETNK1 (ethanolamine kinase 1)
- NFIB (nuclear factor I B)
- IL6ST (interleukin 6 cytokine family signal transducer)
- DCLK1 (doublecortin like kinase 1)
- SERPINA3 (serpin family A member 3)
- KCTD12 (potassium channel tetramerization domain containing 12)
- ANP32A (acidic nuclear phosphoprotein 32 family member A)
- TSPAN8 (tetraspanin 8)
- DUSP6 (dual specificity phosphatase 6)
- AGR2 (anterior gradient 2, protein disulphide isomerase family member)
- TFF3 (trefoil factor 3)
- SPTBN1 (spectrin beta, non-erythrocytic 1)
- DAPK1 (death associated protein kinase 1)
- TM4SF1 (transmembrane 4 L six family member 1)
- IPO5 (importin 5)
- CCNA2 (cyclin A2)
- TGFBR2 (transforming growth factor beta receptor 2)
- JADE2 (jade family PHD finger 2)
- ATMIN (ATM interactor)
- CALM1 (calmodulin 1)
- PDE4D (phosphodiesterase 4D)
- BAZ1A (bromodomain adjacent to zinc finger domain 1A)
- MLEC (malectin)
- IGFBP4 (insulin like growth factor binding protein 4)
- RAB11A (RAB11A, member RAS oncogene family)
- TFPI2 (tissue factor pathway inhibitor 2)
- SERPINE2 (serpin family E member 2)
- MAP4K4 (mitogen-activated protein kinase kinase kinase kinase 4)
- ASPH (aspartate beta-hydroxylase)
- RHOBTB3 (Rho related BTB domain containing 3)
- SLK (STE20 like kinase)
- MGAT2 (alpha-1,6-mannosyl-glycoprotein 2-beta-N-acetylglucosaminyltransferase)
- USP22 (ubiquitin specific peptidase 22)
- JADE1 (jade family PHD finger 1)
- CCND2 (cyclin D2)
- APLP2 (amyloid beta precursor like protein 2)
- GLCE (glucuronic acid epimerase)
- NSF (N-ethylmaleimide sensitive factor, vesicle fusing ATPase)
- LMNB1 (lamin B1)
- MYC (MYC proto-oncogene, bHLH transcription factor)
- ERLIN1 (ER lipid raft associated 1)
- CASP7 (caspase 7)
- RCAN1 (regulator of calcineurin 1)
- ITPRID2 (ITPR interacting domain containing 2)
- SLC16A4 (solute carrier family 16 member 4)
- CTSH (cathepsin H)
- LGALS1 (galectin 1)
- TCIM (transcriptional and immune response regulator)
- SPARC (secreted protein acidic and cysteine rich)
- RGS2 (regulator of G protein signaling 2)
- TCN1 (transcobalamin 1)
- TMEM47 (transmembrane protein 47)
- PIP4K2B (phosphatidylinositol-5-phosphate 4-kinase type 2 beta)
- CEACAM6 (CEA cell adhesion molecule 6)
- CEP170 (centrosomal protein 170)
- RASSF2 (Ras association domain family member 2)
- PTCH1 (patched 1)
- BLTP2 (bridge-like lipid transfer protein family member 2)
- G3BP2 (G3BP stress granule assembly factor 2)
- B3GNT1
- ZBTB18 (zinc finger and BTB domain containing 18)
- LAMB1 (laminin subunit beta 1)
- SERPINB6 (serpin family B member 6)
- EFEMP1 (EGF-like fibulin extracellular matrix protein 1)
- ANXA6 (annexin A6)
- TBC1D8 (TBC1 domain family member 8)
- UBR7 (ubiquitin protein ligase E3 component n-recognin 7)
- CUL4B (cullin 4B)
- SLC39A8 (solute carrier family 39 member 8)
- ARL6IP5 (ARF like GTPase 6 interacting protein 5)
- FLRT2 (fibronectin leucine rich transmembrane protein 2)
- APOLD1 (apolipoprotein L domain containing 1)
- NBPF10 (NBPF member 10)
- SGK1 (serum/glucocorticoid regulated kinase 1)
- MDFIC (MyoD family inhibitor domain containing)
- PDE4B (phosphodiesterase 4B)
- MGP (matrix Gla protein)
- DUSP4 (dual specificity phosphatase 4)
- PHLDA1 (pleckstrin homology like domain family A member 1)
- ALDH1A1 (aldehyde dehydrogenase 1 family member A1)
- RCN1 (reticulocalbin 1)
- AURKA (aurora kinase A)
- SRPX (sushi repeat containing protein X-linked)
- NFKBIA (NFKB inhibitor alpha)
- FLNB (filamin B)
- AGTR1 (angiotensin II receptor type 1)
- RRP1B (ribosomal RNA processing 1B)
- VCAN (versican)
- C2CD5 (C2 calcium dependent domain containing 5)
- LXN (latexin)
- KCNE4 (potassium voltage-gated channel subfamily E regulatory subunit 4)
- ADO (2-aminoethanethiol dioxygenase)
- RARRES1 (retinoic acid receptor responder 1)
- ATP1A1 (ATPase Na+/K+ transporting subunit alpha 1)
- TFF1 (trefoil factor 1)
- PPP3CA (protein phosphatase 3 catalytic subunit alpha)
- TNC (tenascin C)
- TOP2A (DNA topoisomerase II alpha)
- ZCCHC24 (zinc finger CCHC-type containing 24)
- UNC13B (unc-13 homolog B)
- CCNF (cyclin F)
- CEMIP2 (cell migration inducing hyaluronidase 2)
- ALDH1A3 (aldehyde dehydrogenase 1 family member A3)
- AHR (aryl hydrocarbon receptor)
- PLCB3 (phospholipase C beta 3)
- CRYBG1 (crystallin beta-gamma domain containing 1)

Set: BRD-A36275421_2-[(chloroacetyl)(3-chloro-4-methoxyphenyl)amino]-N-(2-phenylethyl)-2-thien-2-ylacetamide_HCC515_6.0_h_10.0_um
